Organism: Homo sapiens
Source: PTMsigDB
Category: sites that change under a treatment, curated by PhosphoSitePlus

Proteins with sites that go up (10):
- AKT1 (AKT serine/threonine kinase 1): S473 up; T308 up; PMID 12506011, 18394555, 10910908, 17200115
- EPOR (erythropoietin receptor): Y426 up; Y456 up; PMID 11290583, 10660611, 20136632
- FOXO3 (forkhead box O3): T32 up; PMID 12506011, 10910908
- GATA1 (GATA binding protein 1): S310 up; PMID 16107690, 18394555
- GSK3A (glycogen synthase kinase 3 alpha): S21 up; PMID 11520785, 17200115
- GSK3B (glycogen synthase kinase 3 beta): S9 up; PMID 11520785, 17200115
- MAPK1 (mitogen-activated protein kinase 1): T185 up; Y187 up; PMID 11875080, 12356731, 17200115, 10799542, 19050043
- MAPK3 (mitogen-activated protein kinase 3): T202 up; Y204 up; PMID 11875080, 12356731, 17200115, 10799542, 19050043
- STAT3 (signal transducer and activator of transcription 3): Y705 up; PMID 11875080, 19050043
- STAT5A (signal transducer and activator of transcription 5A): Y694 up; PMID 11875080, 11641791, 18394555, 20508164

Signature: EPO
